Friedreich Ataxia Markers In Blood Of Asymptomatic Genetic Carriers GSE30933
Mus musculus, Enrichr library HDSigDB Mouse 2021

Study: GSE30933
Set type: gene signatures collected for Huntington's disease research
Resource: https://www.hdinhd.org/

Genes (444):
Gtf3c6, Rp2, Cdk11b, Rb1, Ctnnal1, Spata20, Armc1, Rassf5, Anxa5, Fyttd1, Pax8, Cdc45, Chst13, Slc26a6, Arid3a, Kdm3a, Ier3ip1, Sdsl, Plekhb2, Rab33b, Sub1, Slamf1, Syne2, Grn, Gpr162,
Chd7, Ado, Gfi1, Bloc1s5, Ube2c, Bmp2k, Slc43a2, Hesx1, Id2, Tymp, Aurkb, Prc1, Grb2, Slc67a1, Trim6, Mtrr, Dpp4, Lmod3, Rnf213, Jaml, Ergic2, Ier3, Neto2, Fyn, Ckap2l,
Tm6sf1, Thbs1, Septin11, Mcm8, Dcxr, Pask, Slc37a2, Mgll, Nagk, Spin4, Mrpl11, Tbc1d2, Cyld, Mtmr6, Cdt1, Sbds, Usp49, Cfp, Slc29a3, Clec2f, Meox1, Slc3a2, Ppp4r3b, Cxcr4, Exosc3,
Anxa2, Uba6, Hacd4, Pmp22, Atp6v0c, Smpdl3a, Rasal1, Vrk3, Slc35f6, Asah1, Laptm4b, Hsd17b7, Amd1, Cltc, Btg2, Spc25, Cenpa, Crtap, Dbr1, Vcf1, Usp14, Ubl7, Stil, Tyms, Sft2d3,
Eef1e1, Asf1b, Ccdc112, Rplp1rt, Tmem200a, Pla2g15, Trmt10c, Cdkn3, Tpx2, Tmub2, Cdk5rap3, Itgb1, Dscc1, Cdca2, Stip1, Phactr1, Pbk, Stat1, Ier5l, Pip4k2b, Top2a, Ssh1, Dhrs9, Dmxl2, Ints2,
Egr1, Trim12a, Birc2, Kif2c, C5ar1, Ehmt1, Sema4a, Abhd17b, St3gal1, Ptges3, Sfxn1, Pcna, Phykpl, Cenpe, Pik3r5, Pttg1ip, Aspm, Phtf2, Jup, Actr3, Nfix, Pkn2, Smim12, Trip13, Dnajc28,
Myb, Galnt13, Ada, Parpbp, Gna12, Prpf6, Impa1, Slain1, Rrbp1, Ldlr, Plxnc1, Yeats4, Opn3, Eepd1, Il17rb, Fli1, Cdca5, Ceacam2, Yipf5, H2ax, Lair1, Apobr, Utp3, Pno1, Scamp2,
Ttk, Slc25a19, Galnt1, Rcc1, Strap, Hdac4, Avpi1, Txndc9, Csnk1a1, Ccnb2, Plbd2, Cpeb4, Cnpy3, Lsp1, Melk, Nipa1, Emp1, Mtss1, Rgs12, Cep55, Adora3, Ddx47, Cct3, Ifi30, Ppm1k,
Togaram1, Ptpn7, Cdca7, Fut8, Cysltr1, Patj, Slc27a3, Gpx1, Ip6k2, Nusap1, Rps6kb2, Nap1l1, Actb, Dcaf13, Polq, Galk1, Lmna, Tapbp, Csf3r, Pole3, Ctdsp1, Ctnnb1, Gstm7, Uhmk1, Vps50,
Fcho2, Grina, Ddah2, Rev3l, Uqcrh, Oip5, Exo1, Cd14, Dusp6, Tubb6, Gmpr, Zbtb44, Mak16, Usf2, Uhrf1, Cacna2d3, Kif20a, Slx1b, Nek1, Irf2bp2, Yes1, Idi1-ps1, Srsf11, Dcph1, Ctsl,
Rassf7, Cmklr1, Marchf1, Ppdpf, Ube2t, Acot1, Ezh2, Fam162a, Taf15, Pygo2, Kif15, Cd3g, Tfrc, Dctpp1, Tob1, Septin7, Osbpl8, Ganab, Ccm2, Dctn4, Dusp1, Bub1, Golt1b, Btaf1, Farsb,
Ppp1cc, Cep68, Cdk6, Ndfip2, Il2ra, Kif14, Shb, Pdpk1, Npl, Rad54l, Cdk1, Loxl3, Metrnl, Nampt, Agpat5, Eif5a2, B4gat1, Dok3, Zfand6, Map4k5, Camkk2, Acot10, Dpep2, Lgals1, Ptma,
Lpar6, Smc4, Wbp1l, Siglecl2, Cdc25a, Tia1, Scyl3, Trim44, Numa1, Mmp19, Kpna2, Actg1, Rpl27a, Ndufb9, Agrn, Etfdh, Rbm7, Tuba4a, Nab1, Cyth4, Dok2, Abce1, Hspa4, Tlr1, Arhgap27,
Snx16, Hps3, Cd164, Agap3, Prkra, Msh6, Itm2a, Cenpm, Gbp5, Ucp2, Rassf4, Slc27a2, Rab3il1, Suz12, Alpi, Cuedc1, Snap23, Fgr, Git2, Agpat2, Mcm4, Cnn2, Msmo1, Lgmn, Hipk2,
Heca, Dennd6a, Psmd11, Entpd6, Slc25a51, Tspan4, Ncapg, Mfsd11, Hat1, Trappc10, Pgam1, Adap2, Maf, Gstm2, Dlgap5, Oas2, Slc5a8, Paics, Abhd12, Ptprc, Gbp2b, Alg1, Slc1a5, Sf3b1, Capza1,
Gbp7, Recql, Slfn5, Sumo3, Rnaseh2b, Tagap, Chek1, Gmnn, Tcirg1, Kcna3, Ctsd, Bub1b, Tdrd1, Stard3nl, Yrdc, Hmmr, Cdc42ep3, Slc25a46, Lrrc25, Arhgap30, Nxt2, Mdfic, Mpp1, Rasgrp1, Trnt1,
Pfkfb4, Hsph1, Ociad2, Ift25, Cimap1b, Chd1, Dtl, Mcts1, Plk1, Olig1, Gbp11, Sgpp1, Orc1, Hjurp, Cdk12, Tapt1, Sdr39u1, Fam98a, Dlat, Ehd4, Timp1, Ica1, Sfpq, Rela, Tnfrsf1b,
Fos, Mki67, Wsb2, Magt1, Msto1, Mertk, Mal, Cenpf, Atg14, Ccnd1, Haus2, Amfr, Ercc6l, Jak1, Tmem236, Rrn3, Ccnd2, Sapcd2, Ccna2
